Organism: Mus musculus
Source: Enrichr library RNAseq Automatic GEO Signatures Mouse
Set type: genes differentially expressed between conditions of a GEO RNA-seq study

Up-regulated or higher (250):
Klhl7, Slc25a4, Ifngr2, Zmynd11, Tgfb1i1, Lrrc58, Peg3, Pfn2, Tmsb4x, Pnrc1, Lgi2, Emilin1, Ppic, Plpp3, Lmna, Habp4, Fxyd6, Thbs3, Myl6, Lgals1, Obsl1, Ralgps2, Hmgcs2, Idh2, Ptn,
Lamb1, Fstl1, Ssr3, Errfi1, Rpl10-ps3, Ndn, Tceal9, Actg1, Kctd17, Maged1, Ly6e, Rps4x, Junb, Anxa5, Gem, Poglut3, Crtap, Acta2, Atf4, Gramd1a, Ldhb, Morf4l2, Slc12a4, Bin1, Egfr,
Nrk, Pdlim2, Trim47, Ccn4, Hmgcs1, Ltbp4, Col6a1, Lamb2, Klf4, Rcsd1, Trib2, Ubl3, Mrc2, Tpi1, Parva, Egr1, Laptm4a, Gnas, Celf2, Nr4a1, Penk, H3f3b, Fblim1, Anxa2, Tpm1,
Dact1, Selenbp1, Acaa2, Capns1, Fos, Osr2, Myadm, Arhgef25, Eid1, App, Mmd2, Btg1, Itga5, Card19, Ltbp3, Plagl1, Spats2l, Tubb6, Tln1, Fn1, Ddit4l, Nhsl2, Eps8, Serping1, Vim,
Tcf4, Phactr2, Cdkn1c, Etfb, Gas6, Rcn1, Ddah2, Tuba1a, Ccnd3, Ccn2, Tle5, Nedd4, Nbl1, Nfic, Top2b, Adamts5, Mylk, Pknox2, Nfib, Marcks, Col5a2, Ier2, Fbn1, Scarf2, Adamts10,
Ak3, Cbx6, Akr1cl, Col1a1, Slc29a1, Sh3bgrl, Sparc, Jun, Gstm1, Copz2, Pcolce, Dtx4, Tpm4, Arhgap20, Ldha, Serpinb6a, Traf3ip2, Actb, Col6a2, Col1a2, Piezo1, Pdlim3, Txndc5, Zfp36, Maged2,
Igfbp4, Tshz2, Col3a1, Heyl, Myh11, Pgrmc1, Zyx, Smtn, Smoc2, Glipr2, Col4a2, S100a10, Nrep, Bex3, Rnh1, Irs2, Klf2, Lrp1, Tubb2a, Spry1, Gnb2, Ahnak, S100a11, Myl9, Klf6,
Col4a6, Serpinh1, Tsc22d1, P3h3, Ugdh, Gpr153, Fhl2, Chpf, Prdx2, Tbx2, Tmed3, Ccdc8, Kcp, Grb10, Ubc, Gstm2, Mdk, Igfbp7, Zfp36l2, Rarres2, Ptch2, Nenf, Dusp1, Serp1, Il6st,
Cd34, Pja1, Camk1, Smarca1, Gas1, Akap12, Aard, Slc1a5, Trip6, Jund, Col4a1, Nr2f2, H2ax, Emc7, Dlk1, Ech1, Rcn3, Ucp2, Ccn1, Fbn2, Col5a1, Cxcl12, Sema3c, Anxa6, Axl,
Pea15a, Nr5a1, Klhdc8b, Hk2, Flna, Cd63, Svil, Dpysl3, Cnn2, Tuba1b, H1f0, Me1, Socs3, Afap1l2, Cavin3, Hspg2, Tceal8, Arap1, Golim4, Igfbp6, Csrp1, Zfp36l1, Ywhah, Kdelr3, Cfl1

Down-regulated or lower (250):
Gm15091, Kif2c, Rnf216, Isyna1, Cecr2, Kif20a, Gabra4, Dmrt1, Clic6, Rcc2, Nasp, Hspa4l, Trnp1, Hrh1, Zmynd19, Nubp2, Usp19, Taf2, Pced1c-ps, Trip12, Rnf114, Slc12a7, Tsc22d3, Lrwd1, Psme3,
Uchl1, Hells, Klf8, Rrp12, Ppp2r1b, Map3k4, Hspa4, Ddx4, Nol9, Nme1, Ccnb1, Acp6, Elp1, Ctps1, L3mbtl2, Get3, Gm28453, Prep, Ube2t, Dus1l, Bend4, Trip13, Alox12b, Pwwp3a, Sbno1,
Snx8, Boll, Ccnf, Cdca7, Wdr77, Rhox10, Rad51, Bop1, Tcp1, Rad18, Polr3b, Acss2, Asb9, Ube2j2, Trim37, Mis18bp1, BC055324, Sf3b3, Angel1, Lpin1, Mycbp, Ppa1, Mcm2, Wapl, Eif3b,
Zbtb16, Plk5, Psat1, Afg2a, Zc3h14, Eftud2, Tcfl5, Polr1c, Cib1, Taf5, Msh2, Ints6, Ppil1, Rfwd3, Cad, Tex30, Nek3, Fen1, Ctu2, Ncapd3, Pnldc1, Wdr3, Bid, Uhrf1, Xpo1,
Nup93, Snai3, Gatad2a, Tubg1, Cdc20, Hat1, Gcat, Klhl12, Polr3g, Srsf9, Nhp2, Tbl3, Msh6, Siah1b, Ak6, Dgat2, Mcmbp, Tut1, Epcam, Nmt2, Sh3bgrl2, Vma12, Eif4a-ps4, Parp1, Nudc,
Thop1, Coprs, Pcx, Eif5a2, Tktl1, Dock9, Puf60, Fkbp4, Xrcc6, Me2, Polr2e, Dtx2, Emg1, Dynll2, Strbp, Hdac6, Exo1, Gm9785, Hsp90aa1, Pask, Wdr36, Syce2, Cdca8, Bub1, Psmc5,
Eif3g, Noc4l, Hus1b, Mt2, Apex1, Plaa, Dicer1, Melk, Gclc, Rasal2, Rps11, Cep43, Ehd1, Stag3, Gm5071, Tomm34, Trim54, Eif5a, Arid3b, Mageb16-ps2, Noc2l, Urb1, Dazl, Ppfia1, Pde7a,
Mars1, Nek2, Tfrc, Pals2, Gpi1, Phf13, Mdh2, Btbd10, Prmt7, Cenpe, Gtpbp4, Rnf220, Fsd1, Cct3, Slc12a2, Poldip3, Cdt1, Tab3, Naa40, Hmga1, Dsn1, Smarca5, Tex10, Jade1, Mcm7,
Dgki, Rfc4, Eif4a3, Wdr5, Cherp, Mtr, Cdc34, Lyar, AU022751, Crlf3, Pprc1, Nploc4, Wdr75, Gm37493, Tuba3a, Denr, Suv39h2, Psmd2, 2310061I04Rik, Smarca4, Cacybp, Gsr, B020017C02Rik, Usp7, Lhx8,
Uba1y, Eif3d, Ndrg4, Sfmbt1, Polr2b, Wdhd1, Dnd1, Cyp26a1, Dcaf13, Skic8, Med23, Mast2, Shmt1, Abcf2, Cct8, Rpa2, Pls1, Chd1l, Rcor2, Ddx39a, Utp4, Utp20, Epb41l3, Gm45194, Ciapin1

Set: Dazl Proliferating Polya-Proximal Gfp GSE108993 1
Study: GSE108993
